Organism: Homo sapiens
Source: Enrichr library RummaGEO DrugPerturbations 2025
Set type: genes differentially expressed after treatment with a drug or compound
Resource: https://rummageo.com/

Up-regulated or higher (908):
A1BG AACS ABHD12B ABI3 ABLIM1 ACCS ACOT7 ACTA2 ACVR1B ADA2 ADAM23 ADAMTS12 ADAMTS2 ADCY1 ADCY2 ADCYAP1R1 ADD2 ADRA2B AGO1 AHCYL1 AHNAK2 AIRE AJAP1 AK3 AK4
AKAP13 AKIRIN1 ALCAM ALDH2 ALDH3A2 ALDOC ALKBH3 ALPL ALX4 AMIGO2 ANKRD18A ANO4 ANXA6 AP1M1 AP2M1 APBB1 APLNR APOBEC3B APOBEC3F ARAP3 ARHGAP30 ARHGAP4 ARHGAP40 ARL4A ARMCX2
ARMCX3 ARMH4 ARSL ARTN ASCL1 ASRGL1 ATP1A2 ATP6V1E2 AUTS2 B3GALT5 BARX1 BBS9 BCAT1 BCKDK BCL11A BCL11B BCL2L14 BEND4 BGN BICD1 BLVRA BMP7 BRD4 BRSK2 BSCL2
C12orf57 C14orf132 C1QTNF2 C1R C5orf63 CA8 CACHD1 CACNA2D1 CACNB1 CALB1 CALM3 CAV2 CAVIN1 CAVIN3 CBFA2T2 CBR1 CCDC15 CCL26 CCND2 CCNJ CD177 CD24 CD44 CD81 CD82
CDC50B CDCA7L CDCP1 CDH15 CDH26 CDHR1 CDIP1 CDKL5 CDKN1C CECR2 CELF2 CERK CERS1 CERS6 CHD6 CHGA CHLSN CHST1 CHST11 CHST15 CHST2 CHST6 CHST7 CHST9 CIB2
CISD1 CISD3 CKAP4 CLDN1 CLDN10 CLN5 CLSTN1 CMKLR1 COL13A1 COL18A1 COL20A1 COL23A1 COL4A5 COL6A1 COL6A2 COPS3 CORIN CPE CPNE9 CPT1A CPXM2 CRABP1 CRABP2 CREB5 CRIPTO
CRMP1 CSDC2 CSE1L CSF1 CSPG4 CTBP2 CTHRC1 CTNNBIP1 CTTNBP2NL CUX2 CXADR CXCL12 CXCL14 CXXC1 CXXC4 CYB5A CYP26A1 CYP2R1 CYP2S1 DBN1 DCAF12L1 DCLK1 DCLRE1B DCP1B DECR1
DENR DEPTOR DFFA DHCR24 DHRS4 DHRS4L2 DIAPH2 DKK3 DLK1 DMKN DNAAF3 DNAJB1 DNM1L DNMT1 DOCK3 DPH5 DPPA5 DPYSL3 DPYSL4 DRAXIN DSCAML1 DTNB DTX2 DTX3 DUSP8
ECI2 EDA EDARADD EDIL3 EFNA2 EFTUD2 EGFLAM EGLN3 EHD1 EIF1AX EIF2S3 EIF3F EIF4G3 ELAVL3 ELFN1 ELOVL4 ELOVL5 EMC10 ENO2 ENPP1 ENPP2 ENPP4 ENPP5 EP400 EPB41
EPHA1 EPHA4 EPHB1 EPHB6 EPHX3 EPOP EPPK1 ERC2 ERGIC1 ERLN ETV1 ETV5 EVC2 EXOSC9 F8A1 FABP3 FABP5 FAM171A1 FAM174B FAM222B FBXO2 FBXO43 FDXR FGF13 FGF19
FGF4 FGFR3 FIBCD1 FJX1 FLII FLNA FLNC FNDC4 FNDC5 FOSL1 FOXD1 FOXO3B FRAT2 FRZB FSTL1 FSTL4 FXYD3 FXYD6-FXYD2 FZD2 GABBR1 GABRA5 GABRB3 GAD1 GAD2 GAL3ST3
GALNT8 GALP GALR2 GAP43 GARIN5A GAS7 GASK1A GATA5 GBGT1 GBX2 GDAP1L1 GDF3 GFPT2 GGCT GGT1 GGTLC2 GJA1 GJD3 GLI2 GLI3 GLT1D1 GLTP GMPR GNAI2 GNAI3
GNG11 GNPDA1 GOLPH3L GPC3 GPC4 GPR20 GPR27 GPR3 GPRC5B GPRC5C GPT2 GPX2 GPX3 GRB14 GRB7 GRIA3 GRID1 GRIK5 GRIP2 GSDMD GSPT2 GSR GUCA1ANB-GUCA1A H1-3 H2BC1
H2BC9 H4C15 HAP1 HDAC9 HDGFL3 HELZ2 HESX1 HEY2 HIPK2 HLA-A HLA-C HLA-DPA1 HLA-DRB1 HNMT HOMER2 HOXA10 HOXA11 HOXA13 HOXA3 HOXB1 HOXB13 HOXC11 HOXD13 HPGD HS3ST3A1
HSP90AB1 HSPB1 HVCN1 HYCC1 HYI ID4 IDH3A IFFO1 IFI16 IFIT5 IFITM1 IFITM3 IGF2BP2 IGFBP3 IGFBP4 IGLON5 IL17RD IL32 INA INKA2 INPP5F IQGAP2 IRF1 IRS1 IRS2
IRX3 ISLR ITGA9 ITK ITM2A IVD JARID2 JPH1 JUND KAT7 KAZN KCNC4 KCND2 KCNH6 KCNH8 KCNJ12 KCNJ8 KCNK1 KCNK15 KCNN1 KCNN3 KCNS1 KCNS3 KDM5A KHDC3L
KIAA0930 KIF1C KIF5C KIF7 KIFBP KIRREL1 KITLG KLF7 KLHDC8B KLHDC9 KLHL4 KPNA6 KRT17 KRT81 LARP6 LDB2 LEF1 LEFTY1 LEFTY2 LGALS7B LGR6 LHX1 LHX8 LIMD2 LINGO1
LITAF LMCD1 LOC102724023 LOC102724560 LPAR1 LPAR3 LPGAT1 LRFN5 LRP3 LRP8 LRRC4B LRRC75B LRRK1 LRRN1 LUZP1 LYPD1 LYPD6 MACF1 MAD2L2 MAEL MAFB MAGEB2 MAGED4 MAGED4B MAGEH1
MAN1A1 MAP1B MAP1LC3A MAP3K13 MAP3K21 MAP7D2 MAPK13 MARCKS MCAM MCL1 MDGA1 MDK MED13L MEGF6 MEIS3 MELTF MFSD2A MICOS10-NBL1 MID2 MIEN1 MIER1 MIMS2 MIXL1 MKNK2 MLEC
MLF1 MLLT11 MLXIP MLXIPL MMP2 MMP24OS MMP9 MNS1 MRPL51 MSGN1 MSN MT1A MT1E MT1G MT1X MT2A MTCH1 MTF2 MUC12 MYEF2 MYO1D MYO3A MYOZ3 NANOG NANOGP8
NAP1L2 NAP1L3 NCAN NCBP3 NCS1 NDN NECAB1 NECTIN4 NEFH NEFL NES NETO2 NGFR NHLH2 NINL NKD1 NKX1-2 NLGN1 NME4 NMT2 NODAL NOPCHAP1 NOTCH2 NOTCH3 NPL
NPPC NPTX2 NQO1 NR5A1 NREP NRIP3 NSD1 NTS NUAK1 NUDT11 OLFM1 OLIG2 OR52A1 OSBPL5 OSBPL7 OXCT1 P2RY1 PABPC4L PALD1 PALS2 PANX2 PAPSS2 PARP11 PARP12 PARVB
PAX3 PCDH18 PCDH7 PCDHB16 PCDHB5 PCOLCE2 PCSK9 PDE9A PDHA1 PDK3 PDLIM4 PDPN PGGHG PHF21B PHGDH PHLDA1 PHLDA2 PHLDA3 PIK3AP1 PIMREG PLAAT3 PLAAT5 PLAU PLCB4 PLCG1
PLEKHH3 PLK3 PLSCR4 PLXNA4 PMEPA1 POLE4 POMC PORCN POU3F1 PPP1CC PPP1R12B PPP1R14C PPP1R16B PPP1R1A PPP1R1B PPP1R26 PPP2R2C PPP2R2D PPP3CA PRAP1 PRDM1 PRDM14 PRELID1 PREX1 PRIMA1
PRKAR2B PRKCB PROM1 PRPH2 PRRX2 PRSS12 PSMD11 PTAFR PTGS1 PTH1R PTK7 PTPN13 PTPRZ1 PVR PWP1 PXDN PXYLP1 PYCARD RAB39B RAB3B RAC2 RADIL RAPGEF3 RAPGEF5 RAPGEFL1
RARRES2 RASL10B RASL11B RBM20 RBP1 RBP4 RBP7 RBPMS2 REEP2 REST RET RFC2 RFLNB RFTN1 RHBDD1 RHBDL3 RIBC2 RIMS4 RIPPLY3 RNASET2 RND2 RND3 RNF216 RPF1 RPL13A
RPL15 RPL23 RPRM RRAGC RRM2B RRP12 RSBN1 RSPH10B2 RTL8B RTP1 RYR2 S1PR5 SACS SALL1 SALL2 SAMHD1 SCAMP1 SCAMP5 SCARA5 SCARB1 SCCPDH SCG3 SCN4A SCNN1A SCX
SDC2 SELENOV SEMA6A SEPTIN3 SERBP1 SERINC3 SERPINB5 SERPINE1 SERPINE2 SESN3 SETD5 SEZ6L2 SFRP1 SFRP2 SH3PXD2A SH3RF2 SHFL SHISAL1 SHMT2 SHPK SIX1 SLC13A5 SLC16A2 SLC16A9 SLC19A3
SLC25A46 SLC2A3 SLC35E4 SLC35F3 SLC38A1 SLC4A1AP SLC4A3 SLC52A1 SLC6A17 SLC6A6 SLC7A1 SLC7A3 SLCO4C1 SLFN13 SLITRK4 SMAD6 SMARCA1 SMIM24 SMIM29 SMOX SNCAIP SNCB SNRPN SNX21 SOCS4
SORL1 SOST SOX2 SOX9 SP5 SPAG8 SPANXA2 SPARC SPATA6 SPEG SPINK2 SPINK5 SPOCK1 SPOCK2 SRPK2 SRPX SSR3 SSUH2 ST6GALNAC5 STAB1 STAC2 STAT3 STAT5A STAT5B STK33
STK39 STOM STOX2 SULF2 SUN1 SUSD2 SUSD3 SYAP1 SYNGR1 SYT13 SYT14 SYT2 SYT6 SYTL2 TAFA5 TBC1D16 TBKBP1 TBL1X TCF7 TCF7L2 TERF1 TEX15 TEX30 TFPI2 TGFA
TGFBI THY1 TIGAR TIMP1 TLL2 TMEM108 TMEM120B TMEM131L TMEM229B TMEM38A TMEM47 TMEM59L TMEM8B TMEM98 TMSB15B TMT1A TMTC1 TNFRSF10A TNRC6C TNS4 TOX2 TP53I11 TP53INP2 TPST2 TRABD2B
TRAF4 TRAF5 TREML1 TRH TRIB2 TRIM25 TRIM44 TRIM61 TRIM71 TRIML2 TRNP1 TRO TRPV4 TSC22D3 TSPAN11 TSPAN18 TSPAN7 TSPO TTC4 TTF2 TUB TUBB2A TXLNG UACA UBASH3B
UBE2V1 UBTD1 UBXN11 UCHL1 UCP2 UGT3A2 UNC5B UNC5D UPP1 USP13 USP22 USP44 USP48 USP51 UST UTF1 UTP11 VCAN VEGFB VENTX VRTN VSNL1 WARS1 WDR3 WDR55
WIPF3 WIPI2 WNK3 WNT5B WSB1 WSCD1 WWP1 ZC4H2 ZCCHC17 ZFP36L2 ZIC2 ZIC3 ZIC5 ZIK1 ZMAT3 ZMYND8 ZNF121 ZNF134 ZNF135 ZNF175 ZNF208 ZNF223 ZNF257 ZNF286A ZNF329
ZNF334 ZNF35 ZNF354C ZNF404 ZNF414 ZNF418 ZNF426 ZNF462 ZNF488 ZNF502 ZNF512 ZNF518B ZNF532 ZNF550 ZNF570 ZNF608 ZNF609 ZNF618 ZNF620 ZNF649 ZNF676 ZNF682 ZNF711 ZNF726 ZNF732
ZNF793 ZNF827 ZNF891 ZNF98 ZSCAN10 ZSCAN18 ZSWIM6 ZYG11A

Down-regulated or lower (542):
AASDHPPT, ACER3, ACKR2, ADAM8, ADAM9, ADI1, AEBP2, AGGF1, AGPAT5, AIG1, AKAP11, ALDH5A1, ALG11, ALG5, ALPG, ANKRD49, ANKRD6, ANXA2, ANXA8L1, APLP2, APOD, APOL4, APRT, ARF4, ARHGAP10,
ARHGAP18, ARHGAP28, ARL6IP1, ARPC1B, ARPC5, ASAP1, ATAD2, ATMIN, ATP11C, ATP5F1E, ATP6V1B1, ATP6V1C2, B4GALT1, BAG1, BAZ1A, BCL9L, BIRC2, BRCA2, BRCC3, BTG1, BUB1B-PAK6, C11orf52, C14orf180, C1GALT1C1, C1orf105,
C1orf21, C8G, C9orf40, CA12, CAB39L, CACYBP, CALM1, CAND1, CASP14, CCBE1, CCDC125, CCDC14, CCNB1, CCND3, CCNO, CCT2, CD164, CD47, CD55, CDC25B, CDC42EP3, CDH18, CDH5, CDKN2C, CEBPA,
CENPE, CENPF, CEP126, CEP85, CFAP68, CHCHD7, CHD4, CHEK2, CHML, CHMP1B, CHMP4B, CHTOP, CITED2, CKAP2, CLDN6, CLIC3, CLMP, CLPTM1L, CMPK1, CMTM4, CNDP2, CNOT2, COL9A3, COLEC11, COLEC12,
COMMD6, CORO2A, COX20, COX5B, COX7C, CPM, CPZ, CRYBA2, CRYBG2, CSAG1, CSAG2, CSAG3, CSF1R, CTDSPL, CTSF, CTSH, CTSV, CTTNBP2, CUL4A, CUL4B, CYP19A1, CYP2C18, DAB2, DDX3Y, DHX9,
DIRAS3, DIS3, DLC1, DLEC1, DLX3, DLX4, DLX5, DMXL2, DNASE1L1, DNMT3L, DNPEP, DPF3, DROSHA, DSC3, DSG2, DTX4, DUT, DYNLL2, DYNLT3, EBPL, EDNRB, EEF1B2, EGFR, EIF1AY, ELOVL6,
EPAS1, ERC2, ERVV-1, ESRP2, EXOC3, EZH2, F11R, FAABTP, FAM120A, FAM174C, FAM178B, FAM199X, FBXO25, FBXO9, FCGR1A, FDX1, FERMT1, FEZ2, FHL2, FIGN, FNIP2, FOSL2, FOXG1, FOXRED2, FRS2,
FSTL3, FUCA2, FYB1, GAB2, GABRA3, GALNT1, GALNT11, GAS2, GATA2, GATA3, GCM1, GCSH, GJA5, GLB1, GLYAT, GM2A, GNB4, GNS, GOLGB1, GOPC, GPD2, GPR37, GPR78, GRAMD2A, GREB1L,
GTF3A, GUCY1A2, H2AX, H3-3B, HACD2, HAVCR1, HBG1, HDGF, HEPHL1, HERPUD1, HIC2, HMGN4, HOMEZ, HPS1, HRNR, HSPH1, HTATIP2, HTRA4, ICMT, IDH2, IL36RN, IL6ST, IMPA2, IMPACT, INSL4,
IQGAP1, ISY1-RAB43, ITGA5, JAG2, JTB, JUP, KANK4, KAT14, KCNH5, KCTD12, KDM5D, KHDC1L, KIF20B, KLF6, KLHDC10, KPNA2, KRT19, LAMA1, LAMB1, LAMP2, LEP, LGALS12, LGALS16, LHFPL6, LLPH,
LMO4, LNPK, LRRC58, LRRC61, LRRC63, LRRFIP1, LSM8, LY6G6C, LY6L, LYN, LYPD2, MACROH2A1, MAGEA12, MAGEA2, MAGEA3, MAGEA6, MAGEA8, MAL2, MAN2A1, MBNL3, MCAT, MCUB, MED4, METRNL, MFAP5,
MFSD6, MGLL, MGST3, MKI67, MON2, MORC4, MPZL1, MRPL11, MRPL20, MTG2, MTMR2, MTMR6, MTUS1, MTX1, MUC1, MUSK, MXRA7, MYCBP2, MYL11, MYO5B, MYRIP, N4BP2L2, NAA50, NAGK, NAP1L1,
NBPF1, NBPF14, NBPF6, NCAPG, NDC80, NDFIP2, NDUFA6, NDUFB4, NDUFS6, NDUFV3, NEURL3, NFKB1, NKAPD1, NLRP2B, NPC2, NPIPA2, NPNT, NR2F1, NR6A1, NSD3, NSFL1C, NUDT7, NUFIP1, NUP155, ODAM,
OSBPL10, PAIP1, PAPOLA, PAQR8, PAWR, PCLAF, PCNT, PDE12, PDE4DIP, PDS5B, PET100, PET117, PFKP, PGK1, PICALM, PIK3C2G, PIKFYVE, PLA2G2F, PLEK2, PLXNA2, PLXNA3, PMEL, POGLUT1, POLE3, POTEE,
POTEI, PPA2, PPIP5K2, PPME1, PPP1CB, PPP1R12A, PPP2R5A, PPP3CA, PPP4R1, PRC1, PRKAR1A, PROSER1, PRPF38B, PSD4, PSMD5, PTK2B, PTN, PUS7L, PXMP4, QKI, RAB11FIP1, RAB11FIP4, RAB14, RAB2A, RAB3IP,
RAB40B, RAD21, RAD51C, RAP1B, RBBP8NL, RBM47, RDX, REEP1, RELL1, RER1, RFK, RHOU, RIOX2, RNF128, RNF149, RPL21, RPL37, RPS20, RPS4Y1, RRM2, RTN4, RXRA, RXYLT1, SATB1, SAXO6,
SCAPER, SCD, SCUBE3, SELENOH, SERINC1, SERPINB1, SERPINB9, SERTAD4, SGO2, SGPP1, SH3BP5, SH3GL3, SH3GLB2, SHISA5, SKA2, SLC16A3, SLC25A21, SLC25A37, SLC25A38, SLC28A3, SLC35E3, SLC35F5, SLC38A1, SLC38A10, SLC39A8,
SLC44A2, SLC49A4, SLC6A15, SLC6A19, SLC7A2, SLC7A4, SLC7A7, SLC9A7, SLCO4A1, SLX1B, SMAP1, SMARCA2, SMDT1, SMIM14, SNRNP25, SNRPB2, SNX6, SOCS6, SOX12, SP6, SP8, SPATS2L, SPCS3, SPINT2, SPOP,
SPPL2A, SPRYD7, SRD5A3, STAT6, STC1, STC2, STRN, SUGT1, SVIP, TACC1, TACC3, TAF1D, TAOK3, TBC1D4, TBC1D5, TBL2, TCAF1, TCEAL1, TCEAL4, TCEAL9, TDRP, TEAD1, TENM3, TENT4A, TFDP1,
TFDP2, TFEB, TFF1, THSD7A, TIMM8B, TIMMDC1, TIMP2, TINCR, TMBIM4, TMCO1, TMED8, TMEM138, TMEM139, TMEM230, TMOD3, TMPRSS2, TOR1AIP2, TOX4, TPGS2, TPM1, TPT1, TPX2, TRAF3, TRERF1, TRIM13,
TRIM4, TRIML1, TRIOBP, TSACC, TSC22D1, TSHZ1, TSPAN5, UBA2, UBE2J1, UBL4A, UCHL3, UFM1, UMPS, UPK2, UQCR11, USP15, UXT, VAPA, VGLL1, VPS36, VPS4B, VSIG2, VWA1, WDR45, WDR76,
WNT7B, WWC3, YEATS4, YTHDF2, ZBTB1, ZC3H13, ZDHHC14, ZFY, ZNF148, ZNF280A, ZNF436, ZNF512B, ZNF521, ZNF704, ZNF750, ZNF860, ZNRF1

Gene set: GSE216043 7 V 0 CISPLATIN HUMAN
Study: GSE216043
